Gene set: CPC010 PC3 24H-BRD-K92317137-10.0
Species: Homo sapiens
Database: Enrichr library LINCS L1000 Chem Pert
Set type: genes differentially expressed after treatment with a drug or compound
Resource: https://clue.io/

Up-regulated or higher (47):
MIA2, CNKSR1, CEP85, PLCE1, MELK, APBA1, CCDC25, TCF3, KIF5C, CST6, ARHGAP19, DMWD, RFX1, IGHM, APC2, PAX8, CACNG4, CCDC59, C11orf71, IGFBP1, CACNG5, CYTH1, CEP68, LAP3, ALDH3A2,
ARHGAP28, ESR1, CLU, PPP6R1, SORBS3, HTR5A, PTPRC, NOTCH1, JPT2, CETN1, LMO4, ENSA, PRCP, WASHC3, EDA, TADA3, E2F2, CHRNA9, DR1, PSIP1, NOX4, ARIH1

Down-regulated or lower (87):
ABCD1 ADAM5 ADCY1 ADGRB3 ADM ALDH7A1 ALDOA ALPL AMACR AMH APPBP2 ARHGAP25 ARHGDIB ARIH2 ASB1 ASMT ATP2A3 ATP5MJ ATP6V1D ATP9A ATXN7L1 AURKA BHLHE40 BTN3A1 C2CD2
CALM3 CASP10 CCL5 CD47 CD84 CD86 CDC14A CDC16 CDK14 CDKL5 CES3 CHIC2 CLDN9 CNIH1 COL5A1 COPZ1 COX7A2 COX7B CPNE6 CRY2 CTNNA1 DBN1 DCAF16 DEGS1 DOT1L
DUSP3 EHMT1 EIF1 FBXO11 FCAR FGF18 GFI1B GK GNPDA1 GPATCH3 GPR161 GPRASP3 GRIN1 GRK3 HAX1 HESX1 ITGB5 JMJD6 KCNK15 KDSR LAGE3 LSR MFNG MIF NR0B1
NUP133 OXCT1 PSME2 RRN3 SHC1 STAT5B TIMM17B TRIM2 TSPAN4 ZC2HC1C ZNF79 ZNHIT6
